Organism: Homo sapiens
Source: CM4AI KOLF21J CRISPRi Gene Perturbation Atlas, Harmonizome

Up-regulated genes (276):
PIK3C2G, RSPH10B, FMO2, ART1, PSKH2, HLA-DPA1, LRRC15, DEPDC5, ZBED6, TAGAP, ERVV-1, TRIM28, ZNF329, TMEM190, FAM180A, GIPR, KCTD12, GBA3, MNS1, TDRD6, ACP7, POLR2J2, PDE7B, SMIM38, RNF6,
KCNE1, PRB4, GCM1, TMPRSS11A, ADRB2, SLC36A2, IL4I1, HES2, TRAF3IP3, VWC2L, HRG, BHLHE40, FOXE3, KLHL33, CCNB3, ZNF823, IL3RA, SFRP5, FAM167A, FZD9, OR10G3, CFAP100, SEPTIN6, RSPH9, COL20A1,
TUG1, UTS2R, KRT17, RTN4RL1, JADE1, TTC22, CD52, DPPA3, DRC12, KIF19, CDH17, MROH6, BTBD19, PGR, DKKL1, AMN, SIGLEC6, LTB4R2, GADL1, NR1H4, TRPV2, CPSF4L, LRCOL1, SACK1A, EID1,
FAM209A, INSL3, PMM1, TPM3, CHI3L1, FRMPD1, ADGRA2, P2RY8, CFAP119, PDYN, CFAP47, APLN, SERPINB11, ASB9, MLANA, IFIT2, C18orf32, RBM44, CERKL, CYP27B1, PTGDS, C4orf33, YY1, DNAJC9, ERFL,
SLC22A24, MOG, AWAT2, ASB15, MICOS13, RNF149, ENTPD8, ABCB4, PAG1, CDCP2, MTUS1, SMIM7, NLRP14, FOXC1, QTMAN, BAZ2A, CARD11, GABRA1, CITED1, TTC36, CCT6A, CNTN6, SYTL4, CDH10, CCDC27,
PCDHGA7, TMIGD2, CCDC121, LHX1, COX7B2, PIRT, DUSP8, ZNF543, SMIM13, GNAT3, ORM2, CD6, SPEGNB, KLK7, PDCL2, TMEM139, ARHGEF15, POTEJ, TPPP2, SLC39A12, UTS2, SLC4A9, RBBP8NL, SPI1, GPR34,
RNASE11, PTPN7, LOXHD1, GMFG, IFI35, NTRK2, KLRK1, ALG10B, MAGEA4, HNF4A, OR14A16, ZEB1, LRRC73, C2CD4B, TLR8, FAM9B, EOGT, SCN10A, OVOL1, LAGE3, ACTL8, TTF1, TANGO2, CHRND, OTUD6A,
UBA1, P2RY2, DND1, UNC13C, ITGAM, SLC16A6, LOC114841035, FRMPD3, AMDHD1, PRMT9, ADGRA1, NT5C3B, MRFAP1, KIAA1328, KIF12, UFSP1, TEX29, LMOD2, DENND6A, SLC26A7, GPR6, CDK4, BAHCC1, OR2T8, ALLC,
MUC16, OCSTAMP, LETM2, MYH15, TRPC7, GH2, HOMER2, LRRTM2, COX7A1, SEMG1, TBX10, TVP23A, FBP1, GPR150, SPDYC, GPR22, VEGFD, PSD2, LYL1, GPR35, TECRL, SLC47A2, VTCN1, A1CF, TTC16,
ILF2, TAS2R19, LEP, RNF222, PRTN3, MTMR11, GUSB, DNASE2B, KANK1, IRX3, AQP1, ABHD1, GALP, FNDC8, DBH, SLC16A7, AP3S1, TESPA1, ZNF784, CHCT1, SIRPD, EXOG, TSPYL6, CARD16, UNC93A,
UPK1A, ZACN, CYP4A22, DAO, CPAMD8, H4C12, SDHB, CASP8, ITGB7, DUSP5, CFAP97D2, HAMP, SHCBP1L, ZNF343, POLR1C, CGB2, CSF1R, EQTN, CIZ1, IZUMO1R, NUP42, NUPR1, IL27, GP1BB, INHA,
GABRB1

Silenced gene: WDR5B
